Gene set: MORC2
Species: Homo sapiens
Database: Harmonizome dataset CM4AI KOLF21J CRISPRi Gene Perturbation Atlas
Description: MORC family CW-type zinc finger 2.  (NCBI Entrez Gene Database, 22880)
Set type: gene perturbation
Association: gene-gene perturbation associations by differential expression of gene A following perturbation of gene B
Measurement: gene expression by RNA-seq

Increased expression (275):
PLA2G4D, CLDN16, TBXA2R, SLC23A3, HEY1, NLRP1, KISS1, GIPR, KCNN4, PCDHGA4, DRP2, C4orf50, FAM167B, A1CF, LAMP3, BRDT, CXCL17, TMEM31, KIF2B, TSHZ1, CALHM5, SPACA5, TNS4, G0S2, TRHR,
CLUL1, PRODH2, SLC35G6, SSTR1, AZGP1, AFM, CRYGN, FABP1, MC4R, HRH1, SOX1, ZACN, CD93, SRMS, CARD16, FAM216B, ROPN1, ROBO4, HEATR9, BSND, LRRC63, SLC25A45, S100A1, MYOM3, DPPA3,
RFPL2, LGI1, AVPR2, CD164L2, HAS1, ABCG5, NPSR1, MLNR, ADAD2, CCL5, GDNF, ARSF, LRRIQ4, DMRTC1B, SIGLEC9, DIRAS3, GPR21, TCP11, HES7, SPATA31G1, ANGPTL8, GNGT2, GIPC3, TMOD1, ROPN1L,
SPI1, HTRA4, RHCG, DNAAF1, MLN, UGT1A10, GMCL2, ACOD1, ACKR5, PNMA6F, LITAFD, C17orf114, LOC124902436, ZNF593OS, RHEX, CFAP299, TMEM225B, KASH5, RTL9, TNFSF8, OR1C1, CACNA1S, MSX2, PTP4A1, OR9H1,
TBXT, FAM43B, SLC35D3, CYP26C1, PIGZ, GJA9, TMPRSS11F, SCRT1, TPTE, FOXC2, SPATA22, HTR3E, KL, DYNAP, VCX3B, SBSN, FOXI2, MYOG, TBX4, SLAMF6, TMPRSS11D, ATOH8, ANKRD2, DES, ALAS2,
KCNK4, CSTA, SERPINB11, THTPA, BTNL9, CYP2A6, TPSG1, PLEKHS1, HSPB9, RUFY4, SNTN, TRPM5, COL22A1, LRRC74B, LRRC74A, ACKR1, ALOX15B, MAPK11, DNAJC22, KLF1, F2RL3, ORM1, KCNA3, ADCY4, CASQ2,
LAMB3, CNR2, TEX26, EVI2A, GJC2, CSDC2, LYPD2, PDCD1LG2, CAGE1, EVPLL, BCO1, ISL2, IL19, P2RX6, ZNF843, CHIT1, IL9R, GCNT3, TAS2R46, DNAH1, PRSS22, GPRC5A, SGCA, FAM9C, XCR1,
PF4V1, RNF39, LVRN, MEIOB, C14orf180, LPO, TAS2R13, SYTL4, CACNG3, MYO1G, ARGFX, ITIH4, LOXL4, MEIG1, TGM1, ASCL2, HHAT, FCRL5, GABRA1, TNNI3K, NPIPA6, RAB26, CRISPLD1, SCPEP1, ERCC6L,
EXOG, TCF7L1, SCART1, POU6F2, PKMYT1, FNDC8, FBXO5, PALB2, ZSCAN21, PLCB1, TMEM87A, APH1B, TMEM52, ENPP1, HLA-DPB1, ALDH5A1, PLD5, SFTPD, MUC6, HEPHL1, H3C4, TSTD2, COL11A2, GPR146, EQTN,
SLC2A2, CPLX1, EIF3G, ATP2B1, SLAIN1, TPP1, CREB1, APBB1IP, OLIG1, NIT2, GALC, PGAM1, GOLGA8R, TMEM151B, AGMO, AP1S3, NR1D2, USO1, PSMC4, TXNRD3, TSPYL1, CNTNAP5, USP46, LDHAL6A, CNEP1R1,
KCTD17, RECQL, H2BC4, LRRTM4, KIAA0232, PHF1, HSP90AB1, USPL1, CHRM3, NCEH1, PRMT8, NSUN5, UNC5C, AASS, ZNF213, ACTR1B, SPINK5, CD36, ZNF189, CD46, ITGAE, PTGFRN, CLDN6, NFIL3, DLEU7

Decreased expression (106):
- ZKSCAN3 (zinc finger with KRAB and SCAN domains 3)
- ATAD3C (ATPase family AAA domain containing 3C)
- MYL3 (myosin light chain 3)
- PNMA8C (PNMA family member 8C)
- KANK4 (KN motif and ankyrin repeat domains 4)
- CD300A (CD300a molecule)
- NCMAP (non-compact myelin associated protein)
- PCDHGB4 (protocadherin gamma subfamily B, 4)
- CD274 (CD274 molecule)
- NDRG1 (N-myc downstream regulated 1)
- CASS4 (Cas scaffold protein family member 4)
- OR2A5 (olfactory receptor family 2 subfamily A member 5)
- POFUT2 (protein O-fucosyltransferase 2)
- ZMYND12 (zinc finger MYND-type containing 12)
- ACSM1 (acyl-CoA synthetase medium chain family member 1)
- SCN3B (sodium voltage-gated channel beta subunit 3)
- GYPB (glycophorin B (MNS blood group))
- VTCN1 (V-set domain containing T cell activation inhibitor 1)
- WBP2NL (WBP2 N-terminal like)
- CA1 (carbonic anhydrase 1)
- UBOX5 (U-box domain containing 5)
- MYL7 (myosin light chain 7)
- TSLP (thymic stromal lymphopoietin)
- CDC20B (cell division cycle 20B)
- LOX (lysyl oxidase)
- RIPK4 (receptor interacting serine/threonine kinase 4)
- KY (kyphoscoliosis peptidase)
- TFF3 (trefoil factor 3)
- MMS19 (MMS19 cytosolic iron-sulfur assembly component)
- H3C13 (H3 clustered histone 13)
- CATSPERD (catsper channel auxiliary subunit delta)
- ZPBP (zona pellucida binding protein)
- COL6A6 (collagen type VI alpha 6 chain)
- KLF9 (KLF transcription factor 9)
- TLE6 (TLE family member 6, subcortical maternal complex member)
- CRTAC1 (cartilage acidic protein 1)
- HIP1R (huntingtin interacting protein 1 related)
- SLC1A3 (solute carrier family 1 member 3)
- MED4 (mediator complex subunit 4)
- ANAPC4 (anaphase promoting complex subunit 4)
- KHSRP (KH-type splicing regulatory protein)
- ELN (elastin)
- SERPINF2 (serpin family F member 2)
- RASSF3 (Ras association domain family member 3)
- ZNF630 (zinc finger protein 630)
- HNRNPC (heterogeneous nuclear ribonucleoprotein C)
- DTNB (dystrobrevin beta)
- INSIG2 (insulin induced gene 2)
- KLRG2 (killer cell lectin like receptor G2)
- CKMT1A (creatine kinase, mitochondrial 1A)
- CEBPG (CCAAT enhancer binding protein gamma)
- NFIA (nuclear factor I A)
- JOSD2 (Josephin domain containing 2)
- NPNT (nephronectin)
- LIN9 (lin-9 DREAM MuvB core complex component)
- GRIN3B (glutamate ionotropic receptor NMDA type subunit 3B)
- NAT1 (N-acetyltransferase 1)
- BAIAP2L2 (BAR/IMD domain containing adaptor protein 2 like 2)
- SAP30 (Sin3A associated protein 30)
- ITLN2 (intelectin 2)
- ZBED8 (zinc finger BED-type containing 8)
- POLG2 (DNA polymerase gamma 2, accessory subunit)
- SLC4A3 (solute carrier family 4 member 3)
- CAMK1G (calcium/calmodulin dependent protein kinase IG)
- CIB1 (calcium and integrin binding 1)
- BBS2 (Bardet-Biedl syndrome 2)
- AREL1 (apoptosis resistant E3 ubiquitin protein ligase 1)
- MYCN (MYCN proto-oncogene, bHLH transcription factor)
- PALLD (palladin, cytoskeletal associated protein)
- IL32 (interleukin 32)
- PLEKHN1 (pleckstrin homology domain containing N1)
- HEMK1 (HemK methyltransferase 1, mitochondrial release factors N(5)-glutamine)
- PKP4 (plakophilin 4)
- TIGD2 (tigger transposable element derived 2)
- DNAH10 (dynein axonemal heavy chain 10)
- KIF26A (kinesin family member 26A)
- PDZRN3 (PDZ domain containing ring finger 3)
- SIDT2 (SID1 transmembrane family member 2)
- DOCK8 (dedicator of cytokinesis 8)
- STBD1 (starch binding domain 1)
- MAP3K6 (mitogen-activated protein kinase kinase kinase 6)
- FRAT2 (FRAT regulator of Wnt signaling pathway 2)
- MDGA1 (MAM domain containing glycosylphosphatidylinositol anchor 1)
- MALT1 (MALT1 paracaspase)
- GABARAPL1 (GABA type A receptor associated protein like 1)
- RPS6KA4 (ribosomal protein S6 kinase A4)
- FBXL6 (F-box and leucine rich repeat protein 6)
- NBPF19 (NBPF member 19)
- ACVR2B (activin A receptor type 2B)
- MAFK (MAF bZIP transcription factor K)
- AKR1E2 (aldo-keto reductase family 1 member E2)
- MMRN2 (multimerin 2)
- ZNF684 (zinc finger protein 684)
- MEST (mesoderm specific transcript)
- RELA (RELA proto-oncogene, NF-kB subunit)
- TRMT2A (tRNA methyltransferase 2A)
- NPAS1 (neuronal PAS domain protein 1)
- CYP11A1 (cytochrome P450 family 11 subfamily A member 1)
- STXBP1 (syntaxin binding protein 1)
- IPO9 (importin 9)
- LGALS3 (galectin 3)
- GTF2H1 (general transcription factor IIH subunit 1)
- UBL3 (ubiquitin like 3)
- PPP6R1 (protein phosphatase 6 regulatory subunit 1)
- TRIM56 (tripartite motif containing 56)
- MYADM (myeloid associated differentiation marker)
